# CPC004 HT29 6H-bithionate sodium-10.0

Organism: Homo sapiens
Source: Enrichr library LINCS L1000 Chem Pert
Set type: genes differentially expressed after treatment with a drug or compound
Resource: https://clue.io/

Up-regulated or higher (57):
ADH5 ADM ADRA2A ADRA2B ANP32A APBB2 APOE ASPHD1 ASRGL1 ATP2B1 ATP6V0E1 BECN1 BTG3 C2CD5 C5 CAV1 CBLL1 CCDC106 CCL18 CCL25 CDH3 CDHR1 CENPS CEP83 CHRNG
COL8A2 COQ8A CPA4 CROCC CRY2 DDX31 ERLIN1 FADS1 FBXL12 FRZB GPR22 GRID2 GYPA GYS1 HDC HEMK1 HESX1 HNF4G HSD17B11 ITGA10 JUN MNAT1 NOS3 RAC2 RBM15B
RRP8 SNCA STX1A TRIM13 UBQLN2 XPNPEP2 ZNF783

Down-regulated or lower (14):
NR0B2, NR0B1, EED, COPB2, ALDOA, HTR5A, IPO7, CTTN, CLEC16A, CYP2E1, BTD, MACF1, LPGAT1, CAPN9
